Organism: Homo sapiens
Source: Enrichr library LINCS L1000 Chem Pert Consensus Sigs
Set type: genes differentially expressed after treatment with a drug or compound
Resource: https://maayanlab.cloud/sigcom-lincs/#/Download

Up-regulated or higher (246):
ABCA12 ABCG1 ACKR3 ACP6 ADD3 ADO ADORA2B AGR2 AK4 AKR1B10 AKR1C3 ALDH3B2 AMIGO2 ANKRD11 ANO1 ANXA10 ANXA3 ANXA9 AOC1 AP2B1 APLP2 APOBEC3G APPL2 ARG1 ARL14
ATF5 ATP11B ATP2B1 ATP8A1 BABAM2 BAD BCAS1 BCL11B BLNK BMP2 BRD4 BTG2 BTG3 C2CD5 CA12 CA2 CALB1 CALML3 CAMK2N1 CD34 CDKN1A CEACAM1 CEACAM5 CEACAM6 CEACAM7
CHIC2 CLCA2 CLIC3 CLTB CNIH4 COCH COL17A1 COL4A5 COL4A6 CROT CTSC CTSV CX3CR1 CXCL14 CXCL3 DACH1 DDB2 DDX60 DENND1B DGLUCY DHRS2 DMD DPYD DUSP4 EGLN3
EGR1 ELF3 ENC1 ERAP2 ETNK1 F2R F2RL1 FBN2 FBP1 FCGBP FGFR3 FHL2 FLG FLNB FNBP1 FOSL1 FOXD1 FOXF1 FOXG1 FXYD3 FZD5 GBP2 GKN1 GLG1 GOLGA8A
GPM6A GPM6B GPX2 GRAMD1C GRN GSTM3 GUCY1A1 HEPH HERC5 HOMER1 HOPX HOXA5 HOXB5 HOXB6 HOXB7 HPGD HSD17B2 IARS2 IFI16 IGF1R IGF2BP3 IGFBP6 IKZF1 IL13RA2 INAVA
ISG20 ITGA6 ITGAM IVL KDM3A KIF5C KLF10 KLF11 KLF5 KRT20 LAMB1 LAMB3 LGALS4 LIMA1 LRRFIP1 LTBP1 LY75 MAN2B1 MCL1 MECOM MET MINK1 MMP28 MOSPD1 MPPED2
MTCL1 MYO6 MYOF NDRG1 NFATC3 NLGN4X NQO1 NUDT11 OASL PDE10A PERP PGAP1 PHKA1 PHLDA1 PLAT PLBD1 PLCE1 PLIN3 PLLP PLOD2 PLS1 PNMA2 PODXL POF1B PPP2R5E
PPP4R1 PSCA PTCH1 PTGIS PTPRN2 PTX3 RAB11FIP1 RAB40B RABGAP1L RADX RCN1 REEP1 RGS4 RIOK3 RNF128 RORA S100A11 S100A12 S100A7 SCGB2A2 SCNN1A SDC4 SELENOP SEMA3C SESN1
SFRP1 SIPA1L1 SLC26A3 SLC2A1 SLC2A3 SMAD3 SPATA20 SPINK1 SPINT2 SPRR1B SSBP2 STXBP2 SULT1C2 SYNM SYT1 TCEA2 TCN1 TDRD7 TFF2 TGFB1 TICAM1 TIGAR TLE4 TMEM131 TMEM45A
TNFRSF10B TP63 TPBG TPD52 TRPC1 TSPAN5 TTC39A TUFT1 TWIST1 TXNDC9 TXNIP TYRP1 UBA1 UBE2E3 UXS1 VNN1 YPEL5 ZEB1 ZMAT3 ZMYND8 ZNF586

Down-regulated or lower (249):
A2M, ABCA8, ACAN, ACAT1, ACAT2, ACSS3, ADAMTS1, ADH1B, ADIPOQ, ADIRF, AGT, AHSA1, ALDH1A1, ANG, ARHGAP29, ARMCX3, ASPN, ASS1, BIRC5, BPIFA1, C3, CALR, CCT6A, CD14, CD163,
CD200, CD27, CD36, CD40, CEBPB, CERK, CFB, CHAC1, CHGB, CHI3L1, CHI3L2, CHL1, CHORDC1, CKS1B, CLDN10, CLDN7, CLU, CNN3, COL10A1, COL11A1, CP, CPB1, CPE, CREB3L2, CRLF1,
CRYAB, CXCL9, CYB5A, CYCS, CYP51A1, DDIT4, DHCR24, DHCR7, DHDDS, DLK1, DMBT1, DNAJB1, DNAJB4, DSCC1, E2F2, ECHDC3, ECM2, EDNRB, EIF3J, ELP1, EML3, ESD, FABP5, FADS1, FADS2,
FASN, FCER1G, FDPS, FGG, FKBP11, FMO2, FMO3, FXYD2, FZD4, G3BP1, GLUL, GPX3, GRAMD4, GRWD1, HBD, HERPUD1, HMGCS1, HP, HSD17B7, HSP90AB1, HSPA1A, HSPA4, HSPA6, HSPA8, HSPE1,
HSPH1, IDI1, IGFBP2, IPO7, IRS2, ITGA7, JCHAIN, KLHL9, KRT81, LIPE, LMCD1, LPAR6, LPL, LSM5, LSS, LUM, MAGEA3, MAMLD1, MBD2, MCAM, MCM10, MCOLN1, METTL17, MFAP5, MMP7,
MPHOSPH8, MSMB, MSMO1, MT1E, MT1F, MT1G, MT1H, MT1HL1, MT1M, MT1X, MUC16, MXRA8, MYO1B, NDC1, NDRG2, NEFM, NEU1, NNMT, NR4A2, NUDT9, NUP85, NUPR1, PALMD, PARK7, PCK1,
PCSK1, PDE4DIP, PDK4, PEG10, PEX6, PID1, PLA2G2A, PLIN1, PLK1, PMP22, POLE2, POLG2, POLR3E, PPP2R1B, PRKAR2B, PXDN, PXMP2, PYCR1, QDPR, RABGGTB, RARRES1, RARRES2, RBM14, RBP4, RDX,
REG1A, REG1B, REG3A, RFC5, RIN2, RNASE1, RNASE6, RPIA, RRP12, RRP8, RRS1, RXYLT1, SCD, SDF2L1, SERPINB2, SERPINF1, SERPING1, SFTPC, SFTPD, SKP2, SLC19A2, SLC1A3, SLC29A1, SLC43A3, SLC5A6,
SLC75A1, SMAD4, SMCO4, SNX5, SOD2, SORBS2, SOX9, SPOCK2, SPON1, SQLE, SREBF2, SRGN, SS18L1, SSR3, SST, ST6GAL1, ST6GALNAC5, SUV39H1, SYBU, TBC1D4, TBL1XR1, TFRC, TGM2, TIMP4, TM7SF2,
TNC, TOB2, TPPP3, TPSAB1, TPSB2, TRIB2, TSC22D1, TTR, TWNK, TXNL1, UGT2B28, UQCRC2, USP13, UTP14A, VGLL4, WDR7, XBP1, XPOT, ZBTB16, ZBTB18, ZCCHC2, ZHX2, ZIC1, ZNF24

Gene list: Diphenyleneiodonium
